# LJP006 MCF10A 24H-geldanamycin-3.33

Organism: Homo sapiens
Source: Enrichr library LINCS L1000 Chem Pert
Set type: genes differentially expressed after treatment with a drug or compound
Resource: https://clue.io/

Up-regulated or higher (175):
ABHD4, ACKR3, ACSF2, ADAMTS5, ADIPOQ, ADIRF, AHNAK, AKAP9, AKR1C1, AKR1C2, APOD, ARL6IP5, ASS1, ATP9A, ATRX, BASP1, BNIP3L, CALCOCO1, CAP2, CBLB, CCN5, CCNG1, CCNG2, CCPG1, CD59,
CEBPA, CFB, CFD, CFH, CITED2, CLEC3B, CLIC5, CLU, COL4A5, CPE, CRYAB, CXCL12, CYFIP2, DAB2, DAG1, DCN, DDR1, DEFB1, DHRS3, DLG5, DNAJB2, DSP, EPAS1, EPHX1, ERBB3,
ERBB4, F13A1, FADS1, FAM117A, FAXDC2, FOXO4, FXR1, GABARAPL1, GATA3, GLUL, GPNMB, GPRC5B, GPX3, GPX4, GSE1, GSN, GSTM3, H1-2, H2AC6, H2BC12, H2BC5, HBB, HLA-DQA1, HOXA5, HSP90B1,
HSPB8, IFITM1, IGFBP3, IGFBP5, ISYNA1, JUP, KCNJ2, KLHL24, KRT19, LAMP2, LCN2, LGR4, LITAF, LMBRD1, LOC100272216, LXN, MARCHF6, MATN2, ME1, MFAP5, NCOA2, NDRG1, NR3C1, NUCB2, NUPR1,
OPTN, ORAI3, OXTR, P4HTM, PAMR1, PBXIP1, PDCD4, PDGFD, PDIA3, PEG10, PERP, PIK3R3, PINK1, PLAAT3, PLAGL1, PLCB1, PLIN1, PLPP3, PLXNB2, PNRC1, PROM1, PRSS23, PSAP, PTGS1, PTN,
QPRT, RAB5B, RARRES1, RASGRP1, RCN1, RNASE1, RND3, S100A4, S100P, SCD, SCPEP1, SELENOP, SEMA3C, SGCE, SLC16A4, SLC38A2, SOD2, SPINT1, ST6GALNAC2, STC1, SULT1A1, SYNE2, SYNE3, SYNPO, TENT5A,
TFAP2A, TFPI, TFPI2, TGFBR3, TMEM135, TMEM45A, TMT1A, TNXB, TPD52L1, TRAM1, TRIM22, TRIM29, TRPS1, TSC22D3, TUBA1A, TXNIP, UCP2, VAV3, VNN1, VTCN1, VWA5A, WDTC1, WIPI1, YPEL5, ZNF91

Down-regulated or lower (130):
ABCE1, ABCF2, ADRB2, ANP32E, ARHGDIB, AURKB, BAZ1A, BOP1, CCN1, CCNA2, CCND1, CD44, CDC20, CDC25A, CDC6, CENPU, CEP55, COL10A1, COL4A2, COTL1, CSE1L, CYCS, CYP27B1, DBF4, DKC1,
DPH2, DTL, DUSP4, DUSP6, EGR1, EIF2S1, EIF4EBP1, EIF5A, ELK3, EMG1, EMP1, EXO1, EXOSC2, EZH2, FABP5, FAM216A, FEN1, FOSL1, FOXM1, GAL, GINS1, GINS2, GRPEL1, HMGA2, HNRNPAB,
IFRD2, INHBA, ITGA6, KIF14, LBR, LEF1, LMNB2, LSM7, MAK16, MALL, MCL1, MCM10, MCM3, MCM4, MCM5, MCM6, MCM7, MELK, MICAL2, MRTO4, MYBL2, NET1, NOLC1, NOP16, NOP56,
NPM3, NRG1, ODC1, PAICS, PARP2, PDSS1, PFAS, PGC, PHLDA1, PLAUR, PNP, POLE2, POLR1G, POLR3G, PPAT, PRKCA, PRPS2, PUS7, RANBP1, RFC2, RFC3, RMI1, RRM2, RXYLT1, S100A2,
SERPINA1, SERPINE1, SFTPA2, SFTPB, SIGMAR1, SLC25A15, SLC25A32, SPP1, SRM, SRSF7, STEAP1, SUV39H1, TACC3, TFF3, TIMM13, TIPIN, TMEM158, TNC, TOP2A, TRIP13, TSR1, UAP1, UBE2S, UCHL5, UPP1,
VRK1, VSNL1, WDR43, ZBTB18, ZWINT
